# lomofungin

Organism: Homo sapiens
Source: Harmonizome dataset LINCS L1000 CMAP Chemical Perturbation Consensus Signatures
Set type: small molecule perturbation
Association: gene-small molecule associations by differential expression of gene following small molecule perturbation
Measurement: gene expression by L1000 assay

Increased expression (310):
DMBT1, GDPD3, COQ8A, XIAP, RABL3, NFKBIB, JADE3, MOCS1, S100A6, CBLN1, MTMR14, FRS2, ANKRD28, WDR7, DYNC1I1, MORC3, EHD4, RNPEPL1, ZNF250, ETV1, MT1M, ALPG, SP4, MAP3K1, ST8SIA3,
GULP1, EP300, PLIN4, IRAG2, ZBTB7A, HTATIP2, LYST, PPARD, RNF111, MAP2, FCHO1, ZSCAN16, MAP4K1, DPH2, TSC22D2, MYOZ3, CTRL, GPR153, SEMA5A, FES, SEL1L3, ZFYVE9, PYROXD1, ZNF85, SKIL,
CLASP2, CD320, REG1A, CAV1, GTPBP2, RAI2, SFT2D2, CYRIA, EPHA7, RELA, DHRS7, VPS9D1, LOC283683, FAM222B, NOCT, RBKS, PGRMC2, RALA, MAPK13, CXCR1, RADX, KLF11, INA, NPPB, MT1X,
HTR3A, RHOBTB2, ZFAND6, CIAO3, BMP8B, PPP1R14B, ATP2B1, FOXN2, POU5F1P3, PRL, NGF, TICAM1, GTF2E1, ARHGAP44, ENGASE, TDRKH, CCND3, CTNNAL1, MCMBP, TERT, ACOX1, PTK6, CLCN4, SUN2, BCAT1,
CDK14, REG3A, L1TD1, RAB21, ZNF217, ZBED4, KCTD14, CELF2, GALNT3, EFCAB14, GABRG3, TMEM100, ZNF550, FXYD6, THBD, ZNF143, NPLOC4, SF3A3, NEDD9, KCNA3, TPMT, FBXL18, METTL2B, POU5F1B, LINC00667,
THRB, UPP1, MOB3B, SF3B3, PCF11, DFFB, LANCL2, SH3BGRL3, AKR1B1, ATAD5, CDK6, SIKE1, ZNF208, TRIM62, TRPV5, SDF2L1, RUBCN, ZNF304, RNF167, YTHDF1, BRS3, URB2, ANKRD40, KANK1, SMNDC1,
CNNM2, EDEM2, CIB2, KDM4A, WNT7A, ATP9B, SMPDL3B, NPAT, MRTFA, SLC12A9, CCL23, AP5M1, CSPG5, GALNT12, DPEP1, MIS18A, TMEM184C, CDK11A, ANO10, IL10RB, AOC4P, CHN1, SLC7A10, DESI1, SLC33A1,
GPRC5B, GDPD5, RANGAP1, EVL, SAC3D1, BRD1, INTS7, LONRF3, TNKS2, ARMC8, REPIN1, ELOVL5, TBCE, ARF6, TRAPPC10, EDNRB, BAHD1, IL6R, VGF, REG1B, TEX11, PAPOLG, SOS2, POLR3F, TRIB2,
PRDM14, SPAG5, MT1H, AUP1, ETV5, STARD3, SUV39H1, ITSN2, CCNE2, SF3A2, ATP8A2, ZNF574, CAST, HEATR1, GLI2, NECTIN3, CACYBP, FOLR1, ZNF3, MAP7D1, GPRC5A, CHRDL1, CA4, SYNE2, GAREM1,
ALS2CL, CCT2, TMSB15A, CORO2B, NCSTN, MAN2A1, RMC1, SLCO4A1, PPARG, ZNF668, YWHAB, CNPPD1, MIEF1, FOXN3-AS2, EIF3F, SRRM1, CLDN6, METTL1, SIRT7, FADS3, TSPAN12, DDX52, ZSCAN32, INTS15, OPRK1,
SLC13A3, PLS1, VSIG10, LSG1, SLC35F2, STXBP6, ABI1, ZNF106, PFDN6, CNNM1, KCNQ2, CBR3, DPPA4, PIGZ, CAAP1, USP6NL, NUP98, ZIC3, PPP2R1B, XAB2, LEFTY1, PMAIP1, TMEM183A, TGM4, CAV2,
CLDN14, AIMP1, ZFC3H1, ATP10B, CD40LG, SPIN2A, MT1E, PIKFYVE, PPP3CA, PDIA3, PLAA, NELFA, TOR4A, ARHGEF9, DNMT3A, DDX6, VAMP4, ADIRF, NPPA, PPM1A, SOCS7, ZMAT5, KRT83, SV2B, SENP3,
CLIC3, AGO4, RNF126P1, SLC25A30, CDC42SE1, CDR2L, ZNF646, STATH, ARL4A, SIX6

Decreased expression (360):
GLT8D1, CACNB2, SREBF1, IDH2, SPEF1, PCDHA2, NDUFC1, RNF19A, JPT2, HOXC4, SPATA6L, MINDY1, BCL2, SOHLH2, CETN2, HMGB3, NEK11, IL2, IL10, PEX2, WASF3, MST1, MIPEP, RHOA, NDUFAB1,
TBP, DDX17, CLCA2, PDS5A, GAGE1, CEP43, H2BC15, TMEM187, EPS8L1, TBXAS1, GLRX5, POGLUT2, PRMT8, IFT140, ZFP30, FAIM, EMX1, SPATA7, ELP4, C1QA, IL4, DCAF13, DNAH6, RAB40A, SIGLEC8,
RAD21L1, HYDIN, CFDP1, FCMR, SLC26A4, COQ4, FGG, CCNP, GRAMD4, DYNLT3, TCEA2, IKBKE, CD96, FOXA1, ELOA2, MSX2, KNL1, PCDHGB6, FKBP14, NCKAP1L, FN3K, PRDM9, IL17A, ELOB, PDCD6,
RAB20, COL4A6, TBXA2R, AGBL2, DNAJC1, EFHC1, SLC14A2, MUSK, HOXC8, PTPN13, LLPH, RAB40AL, TSNAXIP1, FAM66D, RPS23, GGT5, DIO3, FAM162A, SYCP1, SINHCAF, DNAI1, PRELID3A, PTGFR, LAMB2, IGFBP4,
SPAG8, OR2B6, TECPR2, UQCRC1, PTPRCAP, SLC5A5, CC2D2B, PIH1D1, ITGA1, HCRTR2, HBE1, AK1, GOLGA2, SEC14L3, SIRT3, LCP1, DNAH17, GOT2, CEP83, TMEM231, F2RL2, CREM, COL4A5, DNALI1, PBRM1,
VPS50, CP, WNT4, CIB1, EGF, COPZ2, SF3B5, COG7, ECI1, UBE2I, KIF3A, KEL, IARS2, NRG2, GTPBP10, TP53AIP1, NPY, LUZP4, TUBG2, IFT81, MYH1, ZC2HC1C, KCNQ3, NTRK2, ZMYND10,
APBB3, GRIK5, DCAF6, MROH9, KCNB1, CEP152, RPL39, FH, RAB11FIP3, PAPPA, ANG, ATP2B4, CARD14, SERPINB4, SDS, TFF3, C3AR1, MAK, SMG7-AS1, ACADSB, DBH, ITIH2, NEUROD6, SIAH2, SPA17,
TPI1, CACNG5, SULF1, CCDC57, ATP5MF, ALOX15B, CLDN8, NOX3, LSM8, KCNE4, DCTN3, TMF1, ANKMY1, BPESC1, AGL, PDZRN3, PSMB5, PSMD8, OSGIN2, GNA15, SOX14, STX2, NFRKB, DNAH7, NSUN6,
DYNC1LI2, RPGRIP1L, ADGRL1, KCNE1, WNT3, SOX2, GPI, ARL3, LTBP1, SOX1, FOXK2, CD3E, SPAG1, SIX2, MARK3, AKR1D1, IGFALS, CERS6, ZNF224, TDRD3, PEX3, CORO1A, FRK, AMDHD2, MAGEB1,
CERS4, DLEC1, MAP3K19, TFAP2C, HOXC6, NHERF1, TRPC1, KCNQ1DN, LBX1, CHPT1, SHBG, HOXD11, PPA2, TTLL3, PPP4C, RGS10, JHY, IL5, LPAR6, RANBP1, PDHB, CAND1, ADCY2, CRLF1, DLD,
CCDC198, PMPCB, DNAJC12, CD14, TMOD2, ABHD6, POPDC2, HELZ, DYRK3, SRR, STAB1, NGRN, PIN4, VENTXP1, LGALS3BP, WHR1, CMA1, SMARCA4, ZBBX, CD163, ZNF516, EPB41L5, MOCS2, GUCY1B2, SLC52A1,
C1QB, MAP3K12, COX6B1, OR7C1, TFAP2B, AP3S2, REV3L, ETS1, CX3CL1, RAB36, CYP2A13, ACVR2B-AS1, HOXB6, TLE6, ARFIP2, NFASC, DCHS2, SLC22A7, CD5, ADRA1D, GPR85, TREH, AUH, DUSP13B, VSIG4,
HSPA4L, PDX1, JPH2, CCT5, THPO, BBOX1, CYLC2, KCNN3, LINC00588, PRDX6, PAX7, TFDP3, NKTR, SPAG16, PNMA1, SERPINB3, LMO3, APLNR, MATCAP2, TNPO1, DAD1, TDP1, LINC00472, NUP62CL, OR2F1,
PLD1, ADGB, FGB, IGFBP2, RNF139, PSMD7, DYNC2H1, ZNF552, HOXD12, DNAI7, TARP, POLR2I, ASXL2, FCGBP, DHRS3, MYL5, MRPS16, OR7E24, HES2, CACFD1, GOLGB1, PEX12, PIGL, SPANXD, EDN2,
PTPRN2, CTSB, TMEM208, SPCS1, GABRE, MB, ITPA, IRX5, TEKT2, IL3
